# Ebolavirus(EBOV)_6day_PBMCs_17725815_GSE8317

Organism: Homo sapiens
Source: Harmonizome dataset GEO Signatures of Differentially Expressed Genes for Viral Infections
Set type: virus perturbation
Association: gene-virus associations by differential expression of gene following viral infection
Measurement: gene expression by microarray

Increased expression (756):
BIRC2, APOL2, LSM14B, TNR, PDK4, CREM, ZNF282, PAK1, DNASE1, AP3S2, PRPF18, TTC17, PRSS33, OSTM1, GRINA, PATL1, CLTC, MTDH, DHX58, KIRREL3, BTBD7, ZMYND19, GRK6, SNX2, BTF3L4,
STAG2, RAD23B, UBE3C, MYL10, SAMD9, EFCAB7, UBE2E3, KLC2, MSC, SYNGR4, TOM1, XRCC4, MYD88, NR4A1, TRIM38, MBNL2, HMOX1, COL22A1, EPHA5, ZFAND3, CTR9, AURKA, DAPK1, MYH11, ZNF414,
TNNI3K, C9orf72, STAT3, GRN, BCL2A1, RRP8, MLH1, GLRX, LTBR, FAAP20, POR, TTC36, SLC6A3, ATP6V0D1, FN3K, QPCT, GCA, EEF2, TMEM127, CRLF3, LOC402125, CYP19A1, ARHGAP12, BRCA1, NAIP,
DHODH, PARN, CYP4B1, TAS1R3, CD244, CSNK2A2, CYP3A7, GNB2, ICAM1, BCAM, CA2, DBR1, CXCR4, LACTB, ELL2, NOD1, ANAPC11, NCOA5, ISG15, IFIT1, GPR160, HAPSTR1, MTF1, PNLIPRP2, VEGFA,
CRH, SUMO1, SYVN1, ABLIM1, CCDC107, MRPS9, SFRP5, ATF3, HABP4, ABCF1, GALNT14, NR1H2, CCDC191, STX3, UBE2D1, ZNF697, AK1, IRF1, THOC5, PPP2R5D, CIAO1, BASP1, IER5, BTN1A1, B4GALT4,
PRAP1, TMEM169, PLA2G1B, ANXA4, CSNK1A1, SPTLC2, FBP2, PTGES2, PRKAA2, RPF1, IQGAP3, SKAP2, STARD3NL, NRF1, ACP2, PYGO2, PTPN21, ELF4, NOTCH1, RB1CC1, S100A9, FAM78B, OAS1, SCD, ENG,
IFITM2, GPI, CCHCR1, RHOBTB3, IL4R, GPC1, ACSL1, INHBB, FBXO22, RCAN1, ESR2, LRRK1, IL12A, E2F6, EHD3, PTPN12, NANS, GRK3, CAPN10, TOMM40L, BIRC3, ALOX5, SEPHS2, USP6, ITGAM,
SELP, MOSPD2, TCIRG1, GRHL2, TES, FBXW2, CDKL2, FOSL2, CHEK1, FOXK1, BHLHE40, CRYL1, GAA, TRPM7, ATP6V1C1, LAMTOR2, FOXM1, EPHA2, SERPINB1, APOBEC3G, SIX6, HIRA, IFNGR2, ISG20, BCL3,
DVL1, TMUB2, TMPO, SDC3, NDUFB3, ZNF584, DUSP18, IFIT2, MAP2K3, AKR1C2, GRM8, DLEC1, MOCS2, HBS1L, PSRC1, ZC3H12A, PRDM15, SOS2, CCDC144BP, CLK1, ADAM17, PLA2R1, SFT2D1, FUT4, CNPY3,
THTPA, NR2E1, MUM1, MBP, GPRASP1, CYP4F3, H3-3B, PDIA3, IRF2BP2, SLC11A2, VTA1, IRF9, STARD3, ROBO2, GOSR1, CLUL1, SHCBP1, MAPKAPK2, RALGDS, TBC1D17, RAB3IP, GRK1, APBB3, TAF1B, NCKIPSD,
CYLD, SAMSN1, C1QA, TMEM123, SGCE, PUM1, RASGRF1, IL13RA1, ZNF660, RNF187, SARS2, IP6K3, IFT140, MLC1, DTX3L, ACTR1A, CNOT6L, B3GALT2, CEACAM1, IL10RB, IGSF9, UBL4B, RNF111, FAXC, APOBEC3H,
RAB21, RNF168, ATF6, PKLR, AFF2, VASP, ACAA1, LOC101928761, IRF2, IL18RAP, CDCA8, GJB5, RAP1A, PMPCB, HEATR5A, DDA1, KCNJ2, TOR1B, LRPAP1, MYADM, F7, RNF213, NMI, SMARCA5, FAM184A,
TNK2, CEP152, GGA1, PLAUR, PHC1, OLFML2A, C1orf198, ANKRD16, ARID5A, MEX3A, FRA10AC1, ALK, P2RY6, PPT1, MORC3, CDK5R1, TRIT1, BDKRB2, RIPK3, ATP11A, SUN5, C21orf91, TOR1A, BAK1, SORD,
TSFM, ZNF277, CREB5, RHBDD2, PPP1R3B, ZNF212, WIPF2, EIF4E, CHI3L2, IMPG2, YIPF6, MBD6, COQ6, MAPK3, PADI3, STK3, CMTM7, ESPL1, OXSR1, PARP11, RHOJ, RER1, PGAM1, CSRP3, EIF4A2,
PPP1R3D, MRPL22, TMX4, PRC1, PPP2R2B, VTI1A, S100A3, EPAS1, HPX, CCDC66, LANCL1, GABARAPL2, SLC25A37, ZNF44, OAS3, PER3, MTA1, ABHD2, DKK3, PLOD2, PHACTR1, ZBTB38, NPC1L1, GLB1L, ARL8A,
MRTFA, GIN1, CDA, MARCHF2, PSG11, DTNA, ALCAM, SCAND1, PSTPIP2, IFNAR1, DNAAF9, KCTD10, TBC1D8, ADGRG5, TNFSF4, CSF2RA, FPR1, FNDC3B, POLB, CHCHD1, MZT2A, POMZP3, DNAAF19, ZNF513, GTF2E2,
AP3M1, RFPL2, CENPE, STEAP3, VCAN, EHD4, ZNF516, BOLA1, DAPP1, AKTIP, NUP58, PXN, EHD1, CDC73, SCAMP5, SLC39A2, PTPN2, THBS3, ZFPM2, PALLD, TMEM54, DOK6, FKBP5, PI4KB, WDFY3,
ANXA1, SCNM1, ATXN2, WNT6, ZDHHC18, NUDT16L2P, PTPN23, RB1, MED22, KCNQ2, BCAT2, CAPN1, SRA1, MPP1, TFF1, RARG, CHST11, AGPAT2, RNF14, TRABD2B, NRDC, TGOLN2, APC, NRBF2, GFPT1,
KLF6, CCN4, USP20, ZFX, CALB2, KIFC1, MED13, B4GALT1, MXD1, ST6GAL2, CEP350, CDK5RAP3, CHD1, CATSPER2, CUTC, DPP8, NECTIN2, RAB40B, PARP10, GRM3, TANK, BUD31, PGS1, DNAH17, MAP3K11,
MARK2, PARP14, RAP1B, SLC45A4, CD164, SLC44A2, RIT1, MMP25, C14orf119, GMIP, PACRG, CLEC16A, STAM2, GNG10, NBN, GPR68, TICAM2, IL1R2, RAB1A, ANKIB1, NFE2L2, KRTAP10-2, GPHRA, WDCP, VGLL1,
SRP72, TRIM46, ZNF708, IPO5, CLDND2, SAMD4A, STAMBP, ACAD8, TLR6, LOC100287846, GJB4, KGD4, PDE8A, CCDC85B, SPARCL1, DHRS9, COX5B, FCGR1BP, ERO1A, SALL4, PAFAH1B3, RECK, ARL16, CAPNS1, CHI3L1,
FAM161A, GIGYF2, LAMA2, CS, CD276, MAGEA11, TNPO1, IFI6, RRAD, SEC23B, HEXB, MEF2A, WDR45, TAFA5, POMP, DLGAP4, C5orf15, EDN2, DHX40, ADSS1, SPEF1, SHKBP1, ARPC5, FBXO38, TSPAN15,
PIM1, SARS1, PALS1, CLDN12, PFKFB1, SEC24C, EXOC3L2, ZNF37A, DDX56, ANKRD50, HOXD4, KL, POLI, CTSD, EMG1, ENAM, FYTTD1, MRPL3, PITPNM2, GPR108, RFFL, DIXDC1, PIGU, THEM4, ECPAS,
PSMB7, WDR53, OR51T1, GALR3, ACOX1, MARK1, RPL21, FBXO8, CXCL1, GTF2F1, FGF16, CHST9, ZNF503, MRPL48, SLC22A11, SULT1A3, GTF2IRD1, SEM1, TOMM70, LAS1L, PLEKHA5, CLIP3, ACTG1, PIK3C2B, ATP2B1,
WEE1, FES, AP1S2, KCNB1, PRPSAP1, GANAB, ADRM1, DNAJC6, TPD52, TNFAIP3, TRIB2, DDX55, AP2B1, IMP4, DHRS3, FGF12, ITGA6, RPL29, KLHDC8B, ZDHHC8, AKAP1, UBA7, APH1B, RPL11, PDK3,
HDDC2, TOPORS, SNN, PIGM, MLKL, RRAS2, PRKD3, POGZ, SIT1, HLA-DQB1, NUP214, PTCH1, BIN1, ZNF281, DAB1, MAP4K5, CALM2, ALDH1B1, EPB41, DDX21, TBP, H2AC16, ATP2A2, WDR74, ATG2A,
HDAC2, RANBP3, LILRB4, PLAU, SGMS1, USP44, GRAP, TSC22D1, PITPNB, FKBP8, CSF2RB, IDS, COL5A1, LARP1, KRAS, TMEM106A, PCTP, CD53, PNN, CD81, ARMCX3, EBF1, RRN3, GAPDH, MFSD1,
MAP4K1, CD69, RBMX, SLC26A3, CD99, TRADD, BSCL2, TNXB, MAP2K5, SERINC3, RPS25, TMED8, DDX28, CST6, CAMSAP1, MNX1, TAF12, MYBL1, SUCLG2, RGS10, MYLK, TAF10, RAB7B, ALDH1A2, SLFN13,
RBBP4, GMDS, DNAJC15, GRHPR, LAMA4, SIAH1, IL18R1, PPFIBP1, SMC1B, XRCC3, ITFG2, HTRA3, RPN2, ADK, CEPT1, RIOK3, USP42, FCHSD2, CHST8, ADA, DPY30, DENND2A, SORL1, CCR3, PIM3,
DQX1, NAV3, TEX10, PPOX, RPL41, ACAA2, PNPT1, TBC1D8B, PAPPA2, ATXN10, BIN2, RPS5, MTO1, RPL28, FBXL18, SPOUT1, PPP2R3A, BLNK, MYO5A, SRPK2, SCN3B, NECTIN1, GPR20, TCF7, LY6K,
NKX2-2, ANGEL2, CCN5, FUT7, LYNX1, ITGA2

Decreased expression (422):
MESP2, TIMM9, CHCHD4, LTBP1, PABPC4, GRK5, GNAZ, SLIT3, LOC221814, CD27, GDE1, MAGEA10, NPPB, LDHB, CANT1, ATF7IP, LDOC1, CD1C, ATL1, HYI, MMS19, KERA, MICU1, DIPK1B, SEMA7A,
SUB1, SLC7A10, TSPOAP1, CD302, KRTAP1-1, MS4A15, FRG1BP, LCORL, PRSS16, CCN6, PROCA1, SNIP1, RPS4X, PMS2, SKIC2, MRPL1, MRPL37, TPBG, ENDOD1, LOC283278, PNOC, CERKL, HLA-DMA, SLC25A3, CYP17A1,
MTX2, SELENOH, SPIB, PKD1, SNORD116@, POU2F2, CARM1, TPM2, NME7, BACH2, SUDS3, FBXL4, TNPO3, CNTN4, UBASH3A, FCMR, IRF3, APCDD1, ALKBH7, MLH3, CCDC74A, PEA15, KRT10-AS1, ADAMTS10, POLRMT,
DDX17, AGTR2, SLBP, ZER1, LOC157562, FIG4, MACROH2A2, DCPS, FAM171A1, MRPS33, ZNF280A, GTF2H4, DGKQ, CRYBG3, KBTBD12, NACA2, SPHK1, CACYBP, KIAA0087, ARGLU1, CLEC4M, DTX2, TMEM132E, ZNF639, GDPD1,
DGKA, GZMH, ADI1, XRCC2, MRPS17, LOC285957, NXPH4, NAXD, FBXO41, HMGN3, NHERF2, MRPL34, MAN2A2, NOL8, RIMBP3, TESK1, OR51L1, GHDC, TPT1, HTATIP2, MAPK9, RFXAP, DRC2, CR2, RBP7,
MEX3C, CTDSPL2, PDGFRB, APBB1, TEX261, FEM1A, ARL6IP1, STX2, KCNE3, GABRA4, PDS5A, C17orf58, CSF1R, ALG6, ZBTB8A, SLC25A19, C5AR1, XPC, SLC71A3P, PHGDH, PADI2, ILF3, MAP3K4, GSX1, RPUSD3,
ABI3, N4BP2L1, GMPS, OR8H1, DUSP10, SERF1A, ZMYM3, CHCHD10, KIFC2, SOCS4, RPS6, RTN2, SLU7, CD19, IL23A, ZNF213, LONP2, TMEM52, HINT2, CLEC5A, ILDR2, PRIM1, SNAI1, BTBD3, STX1A,
SLC25A5, MSL1, CYP27A1, EEF1AKMT2, RHOC, CD40, SNRPA, PCCA, RPE65, LRRC4B, HOOK1, EAPP, ACTA2, HLA-DQA1, ID2, ACBD5, CAMK2D, SIAE, MTMR14, ARHGDIB, KLRK1, PDCD2, MLIP, DBF4B, TAF4,
ATR, AMACR, RAB12, EFNB2, EIF5A2, ALDH1L1-AS2, TMX2, PKP1, PFKFB4, TTC9C, DGKD, C20orf96, DSTYK, PRG3, PPP1R16B, CLEC3B, POLE2, LEFTY2, ERCC3, NDUFB5, GFOD1, MRPL43, HNRNPU, EXOSC5, RNF141,
PRKXP1, TMEM184B, MARCHF5, CFB, ACSS1, SLC30A7, BNIP3L, ARL4C, DKC1, ZC3H3, RPL6, THUMPD1, TBKBP1, TRAF4, GCC2, RPL35A, EIF3CL, PLXNB2, KCMF1, RPP14, SEPTIN6, REEP1, ARFIP1, NGEF, PIH1D1,
CLK2, BRWD1, CPVL, ASXL1, TRIM32, EED, HLA-DMB, SERPINC1, ZHX3, MFHAS1, PHTF2, TRIM45, ARHGAP24, SERF2, A2M, GATA2, SPIN1, RPL7A, TRIM10, RUVBL1, MED16, IL12B, NDUFB11, MRPL13, CCNG1,
TMEM106B, NAP1L1, OGT, CD79A, PITPNC1, MAPK8IP1, SEPTIN7, PPP1R7, THYN1, IGBP1, CSNK1G1, RFC4, CD70, ACTN3, IFRD2, SPAG6, FBH1, CRBN, HSPBP1, RPS24, TAF1, GLUD1, PRCC, UBE2N, LRRC8B,
PCNT, KIAA1958, CD180, PPARA, CRADD, RPS12, IDH1, TCOF1, MDN1, SASS6, TUBGCP3, STRBP, SNCA, KLRD1, MTHFR, ME2, PPP2R3C, GABRA1, EXOC2, FN1, LUZP1, NME1, SMOX, LCP2, KIF22,
MORC2, PARD3B, UBE2V2, ITGAE, ASH2L, SNX4, PGM3, TMT1B, PTCD3, SEC23A, ADA2, ATRX, RPL3L, NASP, AEBP2, MRPL2, SFXN3, SDHC, HSPB2, QSOX2, FCER1A, ST6GALNAC2, AKT1S1, CDC42BPA, KCNQ1,
CDH11, EIF3E, PPP1CC, WDR36, ACVR1, TOP2B, RUSC1, PHKB, FAF1, RPS20, ZBED4, ZNF423, MCM3, POLD1, RPL22, RBM38, SET, SLC12A7, COPS7B, CUL4A, FCRL1, RPS27A, CXADR, HSPA12A, DPYSL2,
STMN2, EDIL3, ABHD14A, PSMB1, COL9A1, GCLC, CREBBP, INTS10, TOB2, NUTF2, ST13, METAP1, CBX5, KLHL24, TUSC1, ZC3HAV1, SMARCC2, SLC5A6, TSPAN9, NDUFS2, TUBB6, ANPEP, PPIC, FANCM, MARK3,
CCDC88C, WDR46, NHERF1, SF3B1, TCF25, MYO7A, ALG3, GNPTAB, HSF2, ITPR3, AFDN, PTK2, TOR1AIP2, DUSP4, SUPT6H, DLL3, F2RL3, CANX, FBXO31, RHAG, XPO1, MAP3K1

Study: GSE8317
Link: http://www.ncbi.nlm.nih.gov/geo/query/acc.cgi?acc=GSE8317
